BC-72-DZ30_10uM
Homo sapiens, Harmonizome dataset NIBR DRUG-seq U2OS MoA Box Gene Expression Profiles

Dose=10uM, Kinetin, PINK1 agonist;IKBKAP mRNA splicing corrector targeting ELP1, PINK1 (Novartis, 3830)

Link: https://pubchem.ncbi.nlm.nih.gov/compound/3830
Set type: drug perturbation
Association: gene-drug perturbation associations by differential expression of gene following drug perturbation
Measurement: gene expression by RNA-seq

Increased expression (129):
- GNAS (GNAS complex locus)
- APRT (adenine phosphoribosyltransferase)
- SSR4 (signal sequence receptor subunit 4)
- GAPDH (glyceraldehyde-3-phosphate dehydrogenase)
- TMEM147 (transmembrane protein 147)
- RPL28 (ribosomal protein L28)
- IFITM3 (interferon induced transmembrane protein 3)
- CST3 (cystatin C)
- ECI1 (enoyl-CoA delta isomerase 1)
- CD300A (CD300a molecule)
- HSD17B10 (hydroxysteroid 17-beta dehydrogenase 10)
- C12orf57 (chromosome 12 open reading frame 57)
- LGALS1 (galectin 1)
- KRT17 (keratin 17)
- PDLIM4 (PDZ and LIM domain 4)
- RHOG (ras homolog family member G)
- RNF145 (ring finger protein 145)
- NDUFS7 (NADH:ubiquinone oxidoreductase core subunit S7)
- SCAND1 (SCAN domain containing 1)
- RPS15 (ribosomal protein S15)
- COX8A (cytochrome c oxidase subunit 8A)
- RPS5 (ribosomal protein S5)
- NDUFA11 (NADH:ubiquinone oxidoreductase subunit A11)
- RPL37A (ribosomal protein L37a)
- SLC25A6 (solute carrier family 25 member 6)
- PHPT1 (phosphohistidine phosphatase 1)
- CDC20 (cell division cycle 20)
- VPS28 (VPS28 subunit of ESCRT-I)
- STUB1 (STIP1 homology and U-box containing protein 1)
- CIB1 (calcium and integrin binding 1)
- PCOLCE (procollagen C-endopeptidase enhancer)
- PAQR4 (progestin and adipoQ receptor family member 4)
- NOC4L (nucleolar complex associated 4 homolog)
- PSMB3 (proteasome 20S subunit beta 3)
- ATP5ME (ATP synthase membrane subunit e)
- ANXA2 (annexin A2)
- SNRPB (small nuclear ribonucleoprotein polypeptides B and B1)
- TUBB (tubulin beta class I)
- SLC3A2 (solute carrier family 3 member 2)
- S100A6 (S100 calcium binding protein A6)
- HMGA1 (high mobility group AT-hook 1)
- IMPDH2 (inosine monophosphate dehydrogenase 2)
- KRTCAP2 (keratinocyte associated protein 2)
- NDUFA13 (NADH:ubiquinone oxidoreductase subunit A13)
- CHLSN (cholesin)
- SEC61A1 (SEC61 translocon subunit alpha 1)
- LMNA (lamin A/C)
- RPLP2 (ribosomal protein lateral stalk subunit P2)
- MFAP2 (microfibril associated protein 2)
- CTSD (cathepsin D)
- FAHD2A (fumarylacetoacetate hydrolase domain containing 2A)
- CCNI (cyclin I)
- PTGES2 (prostaglandin E synthase 2)
- BLOC1S1 (biogenesis of lysosomal organelles complex 1 subunit 1)
- POLR2M (RNA polymerase II subunit M)
- EIF5AL1 (eukaryotic translation initiation factor 5A like 1)
- ZNRD2 (zinc ribbon domain containing 2)
- CSNK2B (casein kinase 2 beta)
- TK1 (thymidine kinase 1)
- ROMO1 (reactive oxygen species modulator 1)
- IFITM2 (interferon induced transmembrane protein 2)
- KRT18 (keratin 18)
- GRINA (glutamate ionotropic receptor NMDA type subunit associated protein 1)
- MPG (N-methylpurine DNA glycosylase)
- BLVRB (biliverdin reductase B)
- PUSL1 (pseudouridine synthase like 1)
- SSNA1 (SS nuclear autoantigen 1)
- COX6B1 (cytochrome c oxidase subunit 6B1)
- C18orf54 (chromosome 18 open reading frame 54)
- M6PR (mannose-6-phosphate receptor, cation dependent)
- PYCR1 (pyrroline-5-carboxylate reductase 1)
- YDJC (YdjC chitooligosaccharide deacetylase homolog)
- FAU (FAU ubiquitin like and ribosomal protein S30 fusion)
- ETFB (electron transfer flavoprotein subunit beta)
- MCM4 (minichromosome maintenance complex component 4)
- KRT81 (keratin 81)
- MBOAT7 (membrane bound acylglycerophosphatidylinositol O-acyltransferase MBOAT7)
- RPS27 (ribosomal protein S27)
- PHC2 (polyhomeotic homolog 2)
- METTL26 (methyltransferase like 26)
- STX10 (syntaxin 10)
- NDUFA3 (NADH:ubiquinone oxidoreductase subunit A3)
- HSPB1 (heat shock protein family B (small) member 1)
- NDUFB10 (NADH:ubiquinone oxidoreductase subunit B10)
- SDC4 (syndecan 4)
- APEH (acylaminoacyl-peptide hydrolase)
- TIMM17B (translocase of inner mitochondrial membrane 17B)
- GADD45GIP1 (GADD45G interacting protein 1)
- PHGDH (phosphoglycerate dehydrogenase)
- TBCB (tubulin folding cofactor B)
- CDC34 (cell division cycle 34, ubiquitin conjugating enzyme)
- FTL (ferritin light chain)
- PLEC (plectin)
- MYH6 (myosin heavy chain 6)
- AURKAIP1 (aurora kinase A interacting protein 1)
- CD151 (CD151 molecule (Raph blood group))
- HBA1 (hemoglobin subunit alpha 1)
- RPL18A (ribosomal protein L18a)
- S100A2 (S100 calcium binding protein A2)
- SCO2 (synthesis of cytochrome C oxidase 2)
- SELENOM (selenoprotein M)
- TMEM208 (transmembrane protein 208)
- ARHGEF25 (Rho guanine nucleotide exchange factor 25)
- FKBP2 (FKBP prolyl isomerase 2)
- TIMP1 (TIMP metallopeptidase inhibitor 1)
- CARHSP1 (calcium regulated heat stable protein 1)
- CRABP2 (cellular retinoic acid binding protein 2)
- RPL15 (ribosomal protein L15)
- MED15 (mediator complex subunit 15)
- MVP (major vault protein)
- DHX37 (DEAH-box helicase 37)
- FAAP20 (FA core complex associated protein 20)
- FES (FES proto-oncogene, tyrosine kinase)
- PYCR3 (pyrroline-5-carboxylate reductase 3)
- RPL18 (ribosomal protein L18)
- TMEM9 (transmembrane protein 9)
- PMEPA1 (prostate transmembrane protein, androgen induced 1)
- MT1X (metallothionein 1X)
- RHOF (ras homolog family member F, filopodia associated)
- CALR (calreticulin)
- RBM42 (RNA binding motif protein 42)
- RBFOX2 (RNA binding fox-1 homolog 2)
- S100A9 (S100 calcium binding protein A9)
- KLF16 (KLF transcription factor 16)
- SIGMAR1 (sigma receptor chaperone 1)
- INF2 (inverted formin 2)
- SHC1 (SHC adaptor protein 1)
- GET3 (guided entry of tail-anchored proteins factor 3, ATPase)
- TUFM (Tu translation elongation factor, mitochondrial)

Decreased expression (482):
RAP1GDS1, EEF1A1, HINT1, TPT1, RPL12, STMN1, CLPTM1L, C12orf75, RPL27A, RPS3A, B2M, NPM1, RPL6, CDKN3, RPS20, MRFAP1, DHRS2, HACD3, COPG1, EIF4G2, DDX17, TPM1, RPL34, ATMIN, FTH1,
HAX1, ACTG1, RPS23, DCAF12, RPS27A, PCBP1, TARDBP, ARL2BP, HMGN2, WBP11, HNRNPA1, RPS8, SRSF7, TMEM106C, USP21, TAF7, TXNDC5, COA4, CIAO2A, RPL3, TBC1D31, NDUFS1, MRPS6, MRGBP, NCBP2AS2,
YY1, MTCH1, GPX1, RPL26L1, SRFBP1, RAN, SRSF2, KTN1, TOMM7, PCLAF, ZBTB5, SERINC3, HNRNPA2B1, NAP1L1, POLR2B, AFG3L2, RNMT, BNIP3L, CALM2, SRSF9, CFAP20, COPS3, SNX5, RPL10A, RPL32,
RBM3, ELAVL1, CBFB, TRIAP1, ANXA5, S100A10, SUN3, AGO3, NFKB1, QRICH1, LTAP1, C11orf58, SRSF3, MED10, FSTL1, MAGEF1, SPARC, TBCC, PAGE2, SNRPC, OAT, COX7A2, CDC42, APEX1, UAP1,
HSPA1A, LRRC42, OLA1, LRP12, RRM2, YBX1, RPL5, THOC7, KANSL3, FUCA2, HADH, ANAPC7, XRCC6, MTHFD2, TXNL1, RPL23A, MTFMT, RPS4X, PBK, CTR9, NFKBIA, FTO, HNRNPH2, NDUFB2, HNRNPR,
STAM, RTN4, COPS5, TMSB4X, ITGAE, SPAG7, EIF3I, SOAT2, RPS6, ANXA7, PHYH, IDS, NIF3L1, DPH3, EIF4A2, BTG2, TSG101, CAV1, VDAC1, POLR1A, RPL7, RPL11, HNRNPD, TMEM106B, RPL4,
EHD3, AKIRIN1, RPS21, MELK, MAGEA1, COX7C, SRSF8, GPC6, DNM1L, BLOC1S5, RHOA, PGRMC1, ATP5F1C, RCN1, MTX2, RSL24D1, HNRNPDL, GTF2A2, CD99, SLAIN2, RANBP9, UBE2G1, CCT6A, PNMA1, RPL27,
CENPW, CDC42BPB, GHITM, LSM1, PTPN2, BOLA3, TRIM37, TIMM21, RAB6A, SEC61B, NFATC1, TAF11, RIMS3, KRT10, ZNF207, PAPSS1, APPBP2, MCM3, DCBLD1, ZC3H11A, TRIM44, SOD1, DYNLL1, ZSCAN5A, PGK1,
BTN3A3, IDE, LGALSL, EXOG, CHCHD1, LDHB, NDST2, PPP2R5D, SS18L2, DEPP1, SNRPG, WNT11, SCYL3, EIF4ENIF1, KMT2E, POTEF, ZNF549, CHCHD2, NBEAL1, EIF3L, DAZAP2, ALDH9A1, NOTCH2NLC, GMNN, VPS26A,
PINK1, TLNRD1, RPLP0, FEM1B, STAU2, HEATR6, TXNL4A, IMMT, CBX1, CCT4, COX14, HAT1, MAGEB2, RBM12, TAF13, AARS2, PPP2CB, CDCA8, FKBP3, UQCRH, UQCRQ, LZIC, GNB1, CYB561, ERBIN,
FXN, NOLC1, MYO18A, SLC35E2B, UBAP1, EBPL, FBXO42, SUPT7L, PRAME, CIRBP, XPO1, RAB32, C5orf24, LRRC37B, DTD1, RPL14, GDI2, APOLD1, APH1B, MOB4, SNX1, PRKRA, NUDT2, GMCL1, COPA,
WDR33, PTMA, CLNS1A, PJA1, WBP2, FBXO7, FBXO11, RAB5A, RNF38, TIMM8A, MAGEA3, PFDN1, ZBED4, PPP3CB, PARK7, NEK2, MRPL33, ANXA1, COA5, PRDX1, MAGEA4, BOD1, EIF3D, HNRNPC, SNIP1,
RAP1B, DCP1B, FMNL1, RPL36AL, GRB10, ZWILCH, SLC25A3, TMEM14A, XAGE1A, EID2B, GPN1, SIVA1, MAPRE1, PCYOX1, NEK6, SIN3B, NIFK, CDPF1, PSMA1, MAPK1, GFM2, TPGS2, HBP1, MAPK14, KIF4A,
PPP1R14C, EIF2B1, AP3S1, GNPAT, SBDS, PDSS1, MORF4L1, RXYLT1, ZNF830, EIF1, PFKFB3, ARMC8, RPL7A, COMMD2, GLO1, GSDME, ST20-MTHFS, CCDC90B, DBI, RNF149, CEP152, CSDE1, CDK4, RCL1, UFC1,
SYNGR3, C8orf76, TBC1D14, FTSJ1, ZFP90, ZC3H15, NDN, TMEM230, MRPL9, MTUS1, PCMT1, FYRD1, PSMG2, GCFC2, PSMB1, SRP14, SLC39A10, PFN2, DHX36, SLC25A43, TPK1, ARL6IP5, SND1, RPS27L, RNASE3,
CCT5, LRRC75B, COPS9, COTL1, TMEM123, WDR45B, MAP1B, ADI1, PPP2R2A, HOXC10, PDHX, MATR3, PDF, KANSL2, FEN1, SPG21, ANP32B, TRIM8, THOC3, ARPC2, TNFSF9, BTBD10, URGCP-MRPS24, GXYLT1, TUBB6,
RPS16, STYXL1, FARS2, PCID2, RTF2, HLA-B, CGNL1, DKK3, PPP1CC, EPC2, DIPK1A, RBM39, PCLO, OGFRL1, PRELID3B, ZNF410, NSF, ARPC1A, ACSS2, BCAS4, TTL, ATP6V0C, SFTPA2, SLC38A2, PPARG,
APOBEC3B, RHBDF1, KDELR2, PRIM2, FXR1, AP3B1, NDUFS6, SLBP, COX10, NREP, RND3, CAP1, RAB9A, IER3IP1, NUDT5, COLEC11, DROSHA, ADD3, EEF1B2, CAND1, HNRNPAB, SUMO2, CCNDBP1, CTNNBIP1, CMTM3,
MTHFD1, PURB, EPC1, FBL, TMEM187, HOXC6, CDC27, SDR39U1, U2AF2, CCT2, COMMD5, PHACTR2, ERH, HSD17B7, CYCS, PTDSS1, RERG, UBE2V2, FYTTD1, HIKESHI, MFF, KHDC1, TPM4, PARD6G, MAGEA6,
CTSL, ATP5F1E, PIK3R3, LSM5, TFDP1, TOR1AIP1, ZNF655
